Organism: Homo sapiens
Source: Enrichr library LINCS L1000 Chem Pert
Set type: genes differentially expressed after treatment with a drug or compound
Resource: https://clue.io/

Up-regulated or higher (100):
- AAK1 (AP2 associated kinase 1)
- ADAMTS7 (ADAM metallopeptidase with thrombospondin type 1 motif 7)
- ADAMTS8 (ADAM metallopeptidase with thrombospondin type 1 motif 8)
- ADRB3 (adrenoceptor beta 3)
- AKAP13 (A-kinase anchoring protein 13)
- ALDH3A2 (aldehyde dehydrogenase 3 family member A2)
- ALG8 (ALG8 alpha-1,3-glucosyltransferase)
- ALMS1 (ALMS1 centrosome and basal body associated protein)
- AMDHD2 (amidohydrolase domain containing 2)
- APMAP (adipocyte plasma membrane associated protein)
- AQP1 (aquaporin 1 (Colton blood group))
- AQP7 (aquaporin 7)
- ARHGAP19 (Rho GTPase activating protein 19)
- ARHGAP22 (Rho GTPase activating protein 22)
- ARHGAP35 (Rho GTPase activating protein 35)
- ATP2A3 (ATPase sarcoplasmic/endoplasmic reticulum Ca2+ transporting 3)
- ATP5F1D (ATP synthase F1 subunit delta)
- ATP5MJ (ATP synthase membrane subunit j)
- ATXN1 (ataxin 1)
- BATF (basic leucine zipper ATF-like transcription factor)
- BIRC5 (baculoviral IAP repeat containing 5)
- BLTP1 (bridge-like lipid transfer protein family member 1)
- BRF2 (BRF2 general transcription factor IIIB subunit)
- BTN2A2 (butyrophilin subfamily 2 member A2)
- C11orf71 (chromosome 11 open reading frame 71)
- CACNA1I (calcium voltage-gated channel subunit alpha1 I)
- CALU (calumenin)
- CARMIL1 (capping protein regulator and myosin 1 linker 1)
- CASP6 (caspase 6)
- CCL25 (C-C motif chemokine ligand 25)
- CD44 (CD44 molecule (IN blood group))
- CD80 (CD80 molecule)
- CDC42EP4 (CDC42 effector protein 4)
- CDK16 (cyclin dependent kinase 16)
- COL4A3 (collagen type IV alpha 3 chain)
- CRK (CRK proto-oncogene, adaptor protein)
- CYP1A2 (cytochrome P450 family 1 subfamily A member 2)
- DEPTOR (DEP domain containing MTOR interacting protein)
- DICER1 (dicer 1, ribonuclease III)
- DLEC1 (DLEC1 cilia and flagella associated protein)
- DTL (denticleless E3 ubiquitin protein ligase adapter)
- DTNB (dystrobrevin beta)
- ELK4 (ETS transcription factor ELK4)
- FAIM (Fas apoptotic inhibitory molecule)
- FPGS (folylpolyglutamate synthase)
- GINS3 (GINS complex subunit 3)
- HSPH1 (heat shock protein family H (Hsp110) member 1)
- HTR3A (5-hydroxytryptamine receptor 3A)
- IGHM (immunoglobulin heavy constant mu)
- IL16 (interleukin 16)
- IRS4 (insulin receptor substrate 4)
- ITGA2B (integrin subunit alpha 2b)
- ITGA7 (integrin subunit alpha 7)
- ITGA8 (integrin subunit alpha 8)
- JPT2 (Jupiter microtubule associated homolog 2)
- KAT7 (lysine acetyltransferase 7)
- KAT8 (lysine acetyltransferase 8)
- KCNJ12 (potassium inwardly rectifying channel subfamily J member 12)
- KCNK7 (potassium two pore domain channel subfamily K member 7)
- KHDRBS3 (KH RNA binding domain containing, signal transduction associated 3)
- KIF13A (kinesin family member 13A)
- KLHL21 (kelch like family member 21)
- KRT84 (keratin 84)
- LAMP2 (lysosome associated membrane protein 2)
- LDLRAP1 (low density lipoprotein receptor adaptor protein 1)
- LRP3 (LDL receptor related protein 3)
- LSM14A (LSM14A mRNA processing body assembly factor)
- MAP2K2 (mitogen-activated protein kinase kinase 2)
- MEIS3P1 (Meis homeobox 3 pseudogene 1)
- MELK (maternal embryonic leucine zipper kinase)
- MT1G (metallothionein 1G)
- MTMR7 (myotubularin related protein 7)
- NABP1 (nucleic acid binding protein 1)
- NBR1 (NBR1 autophagy cargo receptor)
- NCR3 (natural cytotoxicity triggering receptor 3)
- NEU2 (neuraminidase 2)
- NOX4 (NADPH oxidase 4)
- NPAS2 (neuronal PAS domain protein 2)
- NPR2 (natriuretic peptide receptor 2)
- NPR3 (natriuretic peptide receptor 3)
- NPTN (neuroplastin)
- NPY (neuropeptide Y)
- NR4A2 (nuclear receptor subfamily 4 group A member 2)
- OGDH (oxoglutarate dehydrogenase)
- PARD3 (par-3 family cell polarity regulator)
- PLCE1 (phospholipase C epsilon 1)
- PLXNB2 (plexin B2)
- PPP2R5D (protein phosphatase 2 regulatory subunit B'delta)
- PRCP (prolylcarboxypeptidase)
- PRNP (prion protein (Kanno blood group))
- PRY (PTPN13 like Y-linked)
- PTK2B (protein tyrosine kinase 2 beta)
- PTMA (prothymosin alpha)
- QKI (QKI, KH domain containing RNA binding)
- RPL39L (ribosomal protein L39 like)
- SGF29 (SAGA complex associated factor 29)
- SLC4A5 (solute carrier family 4 member 5)
- TCF3 (transcription factor 3)
- TDRD3 (tudor domain containing 3)
- ZC3H7B (zinc finger CCCH-type containing 7B)

Down-regulated or lower (93):
- ABHD3 (abhydrolase domain containing 3, phospholipase)
- ACO2 (aconitase 2)
- ACSL1 (acyl-CoA synthetase long chain family member 1)
- ACYP2 (acylphosphatase 2)
- ADM (adrenomedullin)
- ADO (2-aminoethanethiol dioxygenase)
- AGO1 (argonaute RISC component 1)
- ALDH7A1 (aldehyde dehydrogenase 7 family member A1)
- AP4E1 (adaptor related protein complex 4 subunit epsilon 1)
- APOC4 (apolipoprotein C4)
- APRT (adenine phosphoribosyltransferase)
- ARHGAP25 (Rho GTPase activating protein 25)
- ARL3 (ARF like GTPase 3)
- ASAP3 (ArfGAP with SH3 domain, ankyrin repeat and PH domain 3)
- ASGR2 (asialoglycoprotein receptor 2)
- ATG3 (autophagy related 3)
- ATXN7L1 (ataxin 7 like 1)
- BCR (BCR activator of RhoGEF and GTPase)
- BLCAP (BLCAP apoptosis inducing factor)
- BLOC1S1 (biogenesis of lysosomal organelles complex 1 subunit 1)
- BRCA2 (BRCA2 DNA repair associated)
- C1GALT1 (core 1 synthase, glycoprotein-N-acetylgalactosamine 3-beta-galactosyltransferase 1)
- C1RL (complement C1r subcomponent like)
- CA4 (carbonic anhydrase 4)
- CACNB1 (calcium voltage-gated channel auxiliary subunit beta 1)
- CALML4 (calmodulin like 4)
- CALML5 (calmodulin like 5)
- CD53 (CD53 molecule)
- CD55 (CD55 molecule (Cromer blood group))
- CD8B (CD8 subunit beta)
- CDC45 (cell division cycle 45)
- CDK1 (cyclin dependent kinase 1)
- CEACAM5 (CEA cell adhesion molecule 5)
- CENPE (centromere protein E)
- CNR1 (cannabinoid receptor 1)
- COG7 (component of oligomeric golgi complex 7)
- COQ8B (coenzyme Q8B)
- CPOX (coproporphyrinogen oxidase)
- CPS1 (carbamoyl-phosphate synthase 1)
- CPS1-IT1 (CPS1 intronic transcript 1)
- CRB1 (crumbs cell polarity complex component 1)
- CRHR1 (corticotropin releasing hormone receptor 1)
- CRYZ (crystallin zeta)
- DDR2 (discoidin domain receptor tyrosine kinase 2)
- DENR (density regulated re-initiation and release factor)
- DEPDC5 (DEP domain containing 5, GATOR1 subcomplex subunit)
- DGCR6L (DiGeorge syndrome critical region gene 6 like)
- DHRS9 (dehydrogenase/reductase 9)
- DNASE2 (deoxyribonuclease 2, lysosomal)
- DR1 (down-regulator of transcription 1)
- DTNB (dystrobrevin beta)
- EGFR (epidermal growth factor receptor)
- ELK1 (ETS transcription factor ELK1)
- ERG28 (ergosterol biosynthesis 28 homolog)
- ETV5 (ETS variant transcription factor 5)
- FAM163A (family with sequence similarity 163 member A)
- FAS (Fas cell surface death receptor)
- FIS1 (fission, mitochondrial 1)
- GAA (alpha glucosidase)
- GAPDH (glyceraldehyde-3-phosphate dehydrogenase)
- GATD3 (glutamine amidotransferase class 1 domain containing 3)
- GDPD5 (glycerophosphodiester phosphodiesterase domain containing 5)
- GHITM (growth hormone inducible transmembrane protein)
- GNL3L (G protein nucleolar 3 like)
- GPATCH8 (G-patch domain containing 8)
- GRIN1 (glutamate ionotropic receptor NMDA type subunit 1)
- GRM1 (glutamate metabotropic receptor 1)
- HAT1 (histone acetyltransferase 1)
- HDAC6 (histone deacetylase 6)
- HLA-DMA (major histocompatibility complex, class II, DM alpha)
- HMG20B (high mobility group 20B)
- HRC (histidine rich calcium binding protein)
- HRH4 (histamine receptor H4)
- IKBKB (inhibitor of nuclear factor kappa B kinase subunit beta)
- IKBKE (inhibitor of nuclear factor kappa B kinase subunit epsilon)
- IL6ST (interleukin 6 cytokine family signal transducer)
- LCOR (ligand dependent nuclear receptor corepressor)
- METRN (meteorin, glial cell differentiation regulator)
- MUC1 (mucin 1, cell surface associated)
- PIK3R4 (phosphoinositide-3-kinase regulatory subunit 4)
- PLEKHM1 (pleckstrin homology and RUN domain containing M1)
- PRLH (prolactin releasing hormone)
- PSME2 (proteasome activator subunit 2)
- RAB21 (RAB21, member RAS oncogene family)
- RAB27A (RAB27A, member RAS oncogene family)
- RRN3 (RNA polymerase I transcription factor RRN3)
- SGCB (sarcoglycan beta)
- SORBS3 (sorbin and SH3 domain containing 3)
- SRC (SRC proto-oncogene, non-receptor tyrosine kinase)
- TBP (TATA-box binding protein)
- TCEA2 (transcription elongation factor A2)
- TEFM (transcription elongation factor, mitochondrial)
- TP53 (tumor protein p53)

Set: CPC013 SKB 24H-s1130-10.0
